# LJP007 HCC515 24H-ibrutinib-0.04

Organism: Homo sapiens
Source: Enrichr library LINCS L1000 Chem Pert
Set type: genes differentially expressed after treatment with a drug or compound
Resource: https://clue.io/

Up-regulated or higher (63):
NEDD9, AKR1B10, EML1, ADAM9, PRSS23, GSTZ1, MSLN, AKR1C3, EPHX1, SELENBP1, CYP4B1, SCNN1A, IL1R1, ADGRG6, COL18A1, DEFB1, BAD, TPD52L1, ASNS, PALLD, FGB, SELENOP, SH3YL1, RHOB, LTBP3,
RGCC, JAG1, NOTCH3, TM9SF3, SYNE2, PDZK1IP1, DMTF1, HMOX1, AKR1C2, LITAF, CXCL5, S100P, CAPN1, AKR1C1, CA12, CADM1, ITGAV, CELSR1, IMPA2, GPATCH8, ID1, FGG, CP, RAB40B, SEL1L3,
ENAH, MYL9, CASP7, OGA, VAMP1, ALDH3A2, EMP2, TAPBP, TM7SF2, CUX1, AGR2, HLTF, PER1

Down-regulated or lower (55):
- BEX1 (brain expressed X-linked 1)
- CBFB (core-binding factor subunit beta)
- CD200 (CD200 molecule)
- CDC20 (cell division cycle 20)
- COL10A1 (collagen type X alpha 1 chain)
- CTSZ (cathepsin Z)
- CXCL14 (C-X-C motif chemokine ligand 14)
- DCLK1 (doublecortin like kinase 1)
- DKK1 (dickkopf Wnt signaling pathway inhibitor 1)
- DLK1 (delta like non-canonical Notch ligand 1)
- DPYD (dihydropyrimidine dehydrogenase)
- DUSP4 (dual specificity phosphatase 4)
- DUSP6 (dual specificity phosphatase 6)
- F5 (coagulation factor V)
- FABP5 (fatty acid binding protein 5)
- FABP7 (fatty acid binding protein 7)
- FOSL1 (FOS like 1, AP-1 transcription factor subunit)
- FOXG1 (forkhead box G1)
- FST (follistatin)
- GAL (galanin and GMAP prepropeptide)
- GCH1 (GTP cyclohydrolase 1)
- HBEGF (heparin binding EGF like growth factor)
- HK2 (hexokinase 2)
- HSPD1 (heat shock protein family D (Hsp60) member 1)
- IER3 (immediate early response 3)
- KIF14 (kinesin family member 14)
- LMO2 (LIM domain only 2)
- MT1E (metallothionein 1E)
- MT1G (metallothionein 1G)
- MT1HL1 (metallothionein 1H like 1)
- MYBPC1 (myosin binding protein C1)
- NT5E (5'-nucleotidase ecto)
- NTRK2 (neurotrophic receptor tyrosine kinase 2)
- PDGFRL (platelet derived growth factor receptor like)
- PHLDA1 (pleckstrin homology like domain family A member 1)
- PHLDA2 (pleckstrin homology like domain family A member 2)
- PLA2G2A (phospholipase A2 group IIA)
- PLAT (plasminogen activator, tissue type)
- POSTN (periostin)
- PRSS2 (serine protease 2)
- PRSS3 (serine protease 3)
- RBP1 (retinol binding protein 1)
- SCGB2A2 (secretoglobin family 2A member 2)
- SERPINE2 (serpin family E member 2)
- SFRP1 (secreted frizzled related protein 1)
- SFRP4 (secreted frizzled related protein 4)
- SLC39A14 (solute carrier family 39 member 14)
- SLN (sarcolipin)
- SOX9 (SRY-box transcription factor 9)
- STC1 (stanniocalcin 1)
- TMEM158 (transmembrane protein 158)
- TMEM176A (transmembrane protein 176A)
- TMEM176B (transmembrane protein 176B)
- TSPAN5 (tetraspanin 5)
- VCAN (versican)
